Cerebellar Atxn1 Sca1 Protection GSE75778 2
Mus musculus, Enrichr library RNAseq Automatic GEO Signatures Mouse

Study: GSE75778
Set type: genes differentially expressed between conditions of a GEO RNA-seq study

Up-regulated or higher (250):
Rabgef1, Il17re, Commd5, Smad1, Fabp3, Ankrd50, Rbm12b2, Ahdc1, Pwp1, Casp3, Cep170b, Pdk2, Gtf2ird1, Xkr4, Plxnd1, Ppp1r10, Defb42, Mxi1, Dnd1, Tacc2, Igsf21, Bmp1, Obi1, Fkbp4, Slc4a1,
Kdm2b, Sez6l, Itgb5, Gcc1, Zfp395, Nectin1, Cnot9, Slc38a3, Dusp10, Fem1a, Lhfpl2, Gatad2a, Lmnb2, Nr1d1, Foxo3, Uncx, Anks1, Adarb1, Hr, Rybp, Prdm2, Khsrp, Cacna1i, Disp3, H2ac19,
Git2, Ehd1, Arl4c, Ccdc120, Ephb2, Myh7b, Wscd2, Sipa1l3, Ldhb, Nkain1, Sobp, Poldip3, Cnnm4, Arhgef10l, Src, Rps6kl1, Plat, Osbp2, Pfkp, Gprin3, Per1, Gbp9, Golga2, Bloc1s4, Eef1a2,
Zfp358, Snx18, Mrgprf, Hivep3, Ltbp3, Sdc1, Capn2, Jund, Igsf10, Ccnb2, Lamc2, Tab1, Enho, Phactr3, Atxn1, Pax2, Ubtf, Vav3, Lzts2, Aacs, Rab23, Cnksr3, Dhrs4, Akap12, Lgi3,
Nfil3, Slc32a1, Arhgef2, Rps7, Ccdc85c, Cux1, Upp2, Rell1, Kcnj11, Mslnl, Mdga1, Zc3h4, Pkm, Galr1, Slc6a5, Zfp385a, Pxylp1, Nos1, Msi1, Jun, Itga2, Dlgap3, Phf2, Clec4a3, Mef2d,
Il2, Mbd1, Eno1, Shf, Cdh15, Irf2bp2, Fgfr3-ps, Nrxn3, Nelfa, Irf2bp1, Neurod2, Tmem114, Zfp444, Agt, Azin2, Cherp, Dab2ip, Rcc2, Gpc1, Dhx38, Creb3, Pcdhgb5, Cntfr, Slc41a2, Exoc3l4,
Igkc, Zfp113, Sh2d3c, Ubn1, Atp1a1, Phyhip, Zfp521, Cdh22, Eif2ak4, Ntf3, Ctdp1, Pes1, Ctdsp1, Setd1b, Pnrc1, Klf9, Grm4, Sez6, Dnajb12, Chst15, Ntm, Tango6, Magix, Brpf3, Phrf1,
Pcbp3, Rnf167, Pfkm, Limd2, Mtus1, Bcl6, Wdr5, Dpf3, Scrt2, Armc5, Samd4b, Lrrc4, Colq, Pacsin3, Bmf, Aqp6, Or9a7, Pgls, Itga4, Gvin1, Tcof1, Acads, Scx, Eno1b, Pcx,
Ctr9, Cxcl9, Pomc, Irs2, Dusp8, St3gal2, Penk, Mgat5b, Kcnj8, Gm28036, Spon1, Comp, Hrk, E2f6, Vtn, Siah2, Usp20, Gnb5, Slc7a5, Vwa7, Zmiz1, Apba2, Camsap1, Apoe, Col17a1,
Amotl2, Cemip, Tcp11l2, Nfix, Sfxn5, Trpc4ap, N4bp1, Wwc1, Tshz1, Gdpd5, Tle3, Myh14, Pacsin1, Gfap, Prkce, Galnt15, Iigp1, Lnx2, Hk1, Ltbp2, Patz1, Cotl1, Jup, Rad21, Olfm1

Down-regulated or lower (250):
9330132A10Rik, Abr, Adam32, Adgrd1, Adissp, Adprhl1, Adra2b, Afp, Agfg1, Akain1, Amz1, Anks1b, Arap2, Arhgap6, Arl3, Asb4, Atp2a2, Atp2a3, Atp2b4, Atrnl1, B3gnt5, B4galt5, BC052040, Bcl11a, Bcl2,
Bean1, Birc2, Ca7, Cabp7, Hpca, Cacna2d2, Calb1, Camk2a, Cast, Ccdc106, Ccdc107, Ccdc85a, Ccno, Cdc20, Cdh26, Cep126, Cep72, Cep76, Cgrrf1, Chrdl1, Cldn12, Cldnd1, Cmya5, Cnih2, Corin,
Cpne8, Cpne9, Creg1, Ctsl, Cttnbp2, Cyp27a1, Cys1, Cystm1, Cyth3, Dcun1d5, Dennd10, Dgkb, Dipk1b, Dleu7, Dnah6, Dnaja4, Dner, Doc2b, Dpp10, Dyrk3, Ebf2, Ecm1, Efna3, Epha5, Epha6,
Eps8l2, Erg28, Erp29, Espn, F2r, Faap100, Fam174b, Far2, Fgf7, Fndc4, Frmpd3, Fsbp, Gabbr1, Gal3st3, Garnl3, Gchfr, Gdf11, GM10160, Gm10288, Gm19345, GM28048, Gm3252, Gm9285, Gnai1, Gnal,
Gng13, Gp1bb, Gpr26, Gpx1, Grm7, Gskip, Gucy1a2, H2-D1, Hhip, Homer3, Htr1b, Dap, Icmt, Ier3, Ikzf4, Impg2, Inpp5a, Itgb1bp1, Itm2b, Itpka, Itsn2, Kalrn, Kcna4, Kcnq4, Kcnv2,
Kctd12, Kif17, Klf10, Klhl1, Klhl4, Krt1, Ldhd, Lhx1, Lhx5, Lingo4, Lmo2, Lpgat1, Lrrc73, Lrrtm4, Man1a, Map2k1, Mdfi, Mgarp, Mlph, Mmd, Mroh2a, Mrps25, Mtss1, Mttp, Mycl,
Myof, Nadsyn1, Nek2, Neu2, Ninl, Nog, Nomo1, Npr1, Nptn, Nptx1, Nrsn2, Nsg2, Nup93, Opn3, Ostn, P4ha2, Paqr7, Paxbp1, Pcdh17, Pcdh19, Pcdh20, Pde2a, Pfkfb3, Pkp3, Plcb3,
Plekhg5, Plxdc1, Plxdc2, Pogk, Rbp7, Polr3k, Ppm1j, Ppp1r1b, Ppp4r4, Prkar2b, Prkcg, Psd2, Ptger2, Ptprg, Ptprm, Ptprr, Ralgps2, Rasal1, Rassf7, Rgs10, Rhbdl3, Rhod, Ripor2, Rspo3, Rtel1,
Samd8, Sbk1, Sec61a1, Selenow, Septin5, Serpinb2, Slc27a2, Slc35c1, Slc41a3, Slc5a1, Spns2, Spry3, Spx, Srl, Stim1, Stk17b, Strip2, Strn3, Susd4, Sycp1, Syt16, Syt7, Tafa3, Tex261, Tmed8,
Tmem158, Tmem164, Tmem191, Tmem200b, Tmem232, Tmem41a, Tmem50b, Tmem64, Tmprss2, Tmtc1, Tollip, Tpm2, Trim16, Trim37, Trpm2, Tspan13, Tub, Uhmk1, Uspl1, Vwa5b2, Washc2, Wiz, Wnk3, Zfpm1, Zmat3
